chloroquine-7251
Homo sapiens, Harmonizome dataset CMAP Signatures of Differentially Expressed Genes for Small Molecules

Set type: small molecule perturbation
Association: gene-small molecule associations by differential expression of gene following small molecule perturbation
Measurement: gene expression by microarray

Increased expression (97):
- IRF6 (interferon regulatory factor 6)
- SFI1 (SFI1 centrin binding protein)
- RNF19B (ring finger protein 19B)
- TAFAZZIN (tafazzin, phospholipid-lysophospholipid transacylase)
- HOXA4 (homeobox A4)
- STAG3L4 (STAG3 cohesin complex component like 4 (pseudogene))
- CEP68 (centrosomal protein 68)
- MAOA (monoamine oxidase A)
- THOC5 (THO complex subunit 5)
- ANXA10 (annexin A10)
- DOCK10 (dedicator of cytokinesis 10)
- MXD4 (MAX dimerization protein 4)
- NID1 (nidogen 1)
- PPP4R3A (protein phosphatase 4 regulatory subunit 3A)
- ENPP4 (ectonucleotide pyrophosphatase/phosphodiesterase 4)
- AKAP10 (A-kinase anchoring protein 10)
- PCSK6 (proprotein convertase subtilisin/kexin type 6)
- BCL11A (BCL11 transcription factor A)
- ZNF79 (zinc finger protein 79)
- TBXAS1 (thromboxane A synthase 1)
- EMSY (EMSY transcriptional repressor, BRCA2 interacting)
- PIDD1 (p53-induced death domain protein 1)
- CPNE7 (copine 7)
- MBTD1 (mbt domain containing 1)
- DLK2 (delta like non-canonical Notch ligand 2)
- STYK1 (STY kinase 1)
- FLI1 (Fli-1 proto-oncogene, ETS transcription factor)
- FGD1 (FYVE, RhoGEF and PH domain containing 1)
- APOL6 (apolipoprotein L6)
- FXR2 (FMR1 autosomal homolog 2)
- SRD5A3 (steroid 5 alpha-reductase 3)
- PDK2 (pyruvate dehydrogenase kinase 2)
- PTGES (prostaglandin E synthase)
- RUSC2 (RUN and SH3 domain containing 2)
- SIRT3 (sirtuin 3)
- PAFAH1B3 (platelet activating factor acetylhydrolase 1b catalytic subunit 3)
- SEMA3F (semaphorin 3F)
- AASS (aminoadipate-semialdehyde synthase)
- PIK3C2A (phosphatidylinositol-4-phosphate 3-kinase catalytic subunit type 2 alpha)
- SS18 (SS18 subunit of BAF chromatin remodeling complex)
- ARRB2 (arrestin beta 2)
- MNMIP1 (manchette microtubule inner protein 1)
- TNC (tenascin C)
- EPB41L1 (erythrocyte membrane protein band 4.1 like 1)
- WNT7A (Wnt family member 7A)
- KBTBD11 (kelch repeat and BTB domain containing 11)
- AK1 (adenylate kinase 1)
- ERCC1 (ERCC excision repair 1, endonuclease non-catalytic subunit)
- CDK5R1 (cyclin dependent kinase 5 regulatory subunit 1)
- MYL4 (myosin light chain 4)
- EFEMP1 (EGF-like fibulin extracellular matrix protein 1)
- SBNO2 (strawberry notch homolog 2)
- SSX1 (SSX family member 1)
- TNFRSF25 (TNF receptor superfamily member 25)
- NR4A1 (nuclear receptor subfamily 4 group A member 1)
- OGA (O-GlcNAcase)
- KAZALD1 (Kazal type serine peptidase inhibitor domain 1)
- GAREM1 (GRB2 associated regulator of MAPK1 subtype 1)
- MYRF (myelin regulatory factor)
- KIF2A (kinesin family member 2A)
- JUNB (JunB proto-oncogene, AP-1 transcription factor subunit)
- PDLIM7 (PDZ and LIM domain 7)
- POLL (DNA polymerase lambda)
- MRTFA (myocardin related transcription factor A)
- RUNX1T1 (RUNX1 partner transcriptional co-repressor 1)
- MAPK7 (mitogen-activated protein kinase 7)
- TJAP1 (tight junction associated protein 1)
- IQCC (IQ motif containing C)
- APOLD1 (apolipoprotein L domain containing 1)
- CATSPERZ (catsper channel auxiliary subunit zeta)
- IRF2BP1 (interferon regulatory factor 2 binding protein 1)
- TUBA3C (tubulin alpha 3c)
- OAZ3 (ornithine decarboxylase antizyme 3)
- DNAJC8 (DnaJ heat shock protein family (Hsp40) member C8)
- MOCS3 (molybdenum cofactor synthesis 3)
- SERTAD3 (SERTA domain containing 3)
- HOXC10 (homeobox C10)
- NCOA3 (nuclear receptor coactivator 3)
- SATB2 (SATB homeobox 2)
- BCR (BCR activator of RhoGEF and GTPase)
- ADAM11 (ADAM metallopeptidase domain 11)
- FGF13 (fibroblast growth factor 13)
- PPT2 (palmitoyl-protein thioesterase 2)
- IFIH1 (interferon induced with helicase C domain 1)
- DIPK1A (divergent protein kinase domain 1A)
- CCDC198 (coiled-coil domain containing 198)
- TRIM23 (tripartite motif containing 23)
- KIFC3 (kinesin family member C3)
- MAN1B1 (mannosidase alpha class 1B member 1)
- B3GNT2 (UDP-GlcNAc:betaGal beta-1,3-N-acetylglucosaminyltransferase 2)
- SBF1 (SET binding factor 1)
- HSPB6 (heat shock protein family B (small) member 6)
- IRS2 (insulin receptor substrate 2)
- TRMT13 (tRNA methyltransferase 13)
- TRPC1 (transient receptor potential cation channel subfamily C member 1)
- PVR (PVR cell adhesion molecule)
- RARA (retinoic acid receptor alpha)

Decreased expression (99):
ABHD4, ABHD8, ADGRF1, ARMC6, BBOF1, C11orf71, C8ORF60, CCS, CLIP4, CNKSR1, COCH, CTNNBL1, DBF4B, DPY19L2P2, EEF2KMT, EN1, EPHA4, ERCC5, ERN2, FAM193B, FBP1, FBXO3, FIP1L1, FOXA1, GAB2,
GFPT2, GLCE, GPATCH1, GTPBP6, HOXC8, IL7R, ISL1, JMJD4, KCTD9, KIF13B, KIRREL1, KRT75, MANSC1, MAPK3, METTL2B, MFF, MFSD12, MID1IP1, MIR22HG, MPST, MST1R, MTRF1, MYO19, NDE1, NLK,
OLFML2A, ORAI3, ORC1, P2RX5, PALS2, PIGH, PILRB, PLEKHJ1, POLI, PSENEN, RBBP5, RIPK1, RNF31, RPGR, SLC25A10, SLC25A23, SLC25A40, SMARCB1, SMPDL3A, SOBP, STBD1, STK25, SUZ12P1, TAF15, TBC1D17,
TIGD6, TINF2, TMEM120B, TMEM177, TMEM209, TMEM267, TMEM62, TOP6BL, TPCN1, TRAPPC14, TRIM21, TRPM2, TTC23, URGCP, XPNPEP3, ZDHHC13, ZNF230, ZNF304, ZNF324, ZNF574, ZNF629, ZNF701, ZNF804A, ZNF862
